CRCGN017_MCF10A.TP53.M_24H:C01
Homo sapiens, Harmonizome dataset Carcinogenome Chemical Perturbation Carcinogenicity Signatures

3,3'-diindolylmethane 100.0 um perturbation at 24 h in MCF10A.TP53.M (Carcinogenome)

Set type: small molecule perturbation
Association: gene-small molecule perturbation associations by differential expression of gene following small molecule perturbation
Measurement: gene expression by L1000 assay

Increased expression (1000):
CTSL, HMOX1, GLRX, NUCB2, GFPT1, CXCL2, DDX10, P4HA2, RBP4, SLC7A11, CHAC1, SQSTM1, PCK2, ARHGEF2, IL1B, RAP1GAP, TXNRD1, PRAF2, WFS1, FOXO4, HYOU1, UGDH, CARS1, POLD4, SLC1A4,
SLC3A2, MTHFD2, LOC128125814, PHGDH, DNAJB9, ATF4, TRIB3, GARS1, TRIB1, AARS1, WIF1, NIT1, PYCR1, CCNA1, AGR2, CADM1, CXCL3, LARP6, WIPI1, CCPG1, ARMCX3, HDLBP, IGF2R, ASNS, SARS1,
CCDC92, GMPPA, CHIC2, MLLT11, VSIG2, IER3, TIPARP, FYN, CYTH2, CALU, KLHL21, SLC35B1, INHBE, SLC1A5, TXNDC15, TES, GCLM, IFRD1, SYNGAP1, MMP2, GTPBP2, ECH1, CAMTA2, RPN1, ZC3H12A,
GRB10, EDEM1, FICD, WDR19, SHMT2, CEBPG, DNAJB2, DYRK3, ABCG1, VPS11, LRP10, ACVR1, CDPF1, EIF4G3, DNAJC3, GID4, H1-0, XPOT, MAP1B, NFE2L1, MANF, RNF103, PTGS2, SLC30A1, HSPA13,
CALCOCO1, ZMIZ1, IL6, ABCB6, BEST1, GOLGB1, P3H1, ZBTB22, NUPR1, TXLNA, MAPK6, ATF3, FAM114A1, ABHD4, SIL1, P4HB, SLC50A1, IDUA, CEP57, ADAMTS5, FBXL12, ADAM9, PTPRE, MAP1LC3B, GSTZ1,
NMNAT2, LOC114841035, AMPH, ALAS1, AVEN, TMEM39A, TTC17, HERPUD1, SIRT1, MSX2, ARCN1, COPG1, NARS1, HAX1, SIK2, GABARAPL1, SERTAD3, TSKU, ATP9A, CUL5, HSPA5, ATF6, CSRNP2, ATP2B1, OS9,
BDKRB2, OSGIN1, TARS1, SSR4, STC2, FAM50A, IFT20, EIF2AK3, MAN2A1, CEMIP2, PDGFA, LIN7A, SEPHS2, WARS1, TM7SF2, SLC33A1, PLPP2, KEAP1, DLGAP4, SPANXB1, BNIP3L, ANKRA2, IL11, MYL9, GNA15,
STX8, UFM1, PSAT1, UGGT2, GPX2, PEX19, TSC1, AKR1C1, PPIB, SPG11, SLC6A9, STX5, CLTCL1, HHIPL2, IFT88, NPPA, PLD3, FUT1, CHPF, CSGALNACT2, PHF21A, KCTD5, PMAIP1, ATP11B, ANXA10,
EFCAB6, EFHC1, TPBG, CYP11B2, SMIM10L1, RPS6KA2, RBCK1, DHRS7, SUCO, APH1B, FKBP14, ZNF652, TFE3, WDTC1, CHPF2, RABAC1, SKIC2, CYP4F11, G0S2, LOC127933115, WNT11, KMT5B, NQO1, BLVRB, SHC2,
FAM193A, ANKRD11, MACO1, KATNIP, CANT1, BSCL2, SEMA5A, GCC1, EPHX1, SEC24A, HBEGF, PGM3, STT3A, TMEM59, TAC3, GOLPH3L, CDK5RAP3, NFE2L2, DSE, TNN, PDE1B, TMEM184B, SIK3, CYB5R2, RHOQ,
EPAS1, EIF2B4, CDK19, UFC1, TRIM8, MARS1, LY96, AKAP17A, CREB3L2, CREB5, SHCBP1L, UNC5B, OSBP, ABCC1, SDK2, ATG13, EIF4EBP1, IQSEC2, COPB1, ARB2A, ARMCX2, ACADVL, PDIA4, MLPH, PECR,
NDEL1, VEGFA, LIF, PEDS1, FNDC4, ADGRD2, PLEKHF1, TRAK2, SPINT1, JHY, SCN9A, RGS16, DNAJC12, NCSTN, KIF3B, PDXDC1, JRKL, CASK, PLEKHM2, DYNC1LI2, GCC2, DMRT1, METTL25B, IL1A, CCDC90B,
BDKRB1, CABYR, RCE1, AKR1C3, CEBPD, MUC13, SNAI1, SEC24D, VEGFC, UNC13A, TSPY2, KDM6B, PRKACG, SEL1L, ARSA, IDH1, PLAUR, CSF3, GDI1, CRAT, ATM, NMRK1, RING1, ARID3A, RTN3,
ODR4, MYH9, YARS1, OLFML2B, METTL22, TNP1, SNAP29, CCR1, ELAVL3, CKAP4, SHISAL1, RELB, HGD, SLC28A3, ELAPOR1, H2BC21, COL5A3, INPPL1, SH3GLB1, CNPY4, FNDC3A, SEC63, LRRC49, BBC3, IQCB1,
AZIN2, OPLAH, NNAT, LYPLA1-TCEA1, CEMIP, TERF2IP, CCS, PPP2R5B, LHFPL2, CDCP1, CBX4, STBD1, UBE2L6, CD36, PIGV, GBE1, GPC1, RAB4B, HMGCL, SLC2A10, HIVEP1, PHF20L1, PAPPA2, POLI, FDX1,
RAB13, MAP3K20, BBOF1, XYLT1, SLC36A1, CTBS, CCT6B, TM9SF2, SAA2, WASHC5, STX18, DCSTAMP, CYP1B1, CREB3L1, TRIM16, CHI3L2, ULBP1, RWDD2A, ARL4D, SLC27A3, FCER1G, KDM5C, ST3GAL1, JMJD1C, YIPF1,
GABARAP, RCBTB2, PPP1R15A, LMF1, ZFPL1, VPS37C, STX4, TAGLN, MMP1, ACVR2A, MNT, GSAP, ST6GALNAC2, ABCA5, FTH1, HDAC4, SRP14, SHC1, DXO, FAM174B, EMC7, MUC6, RBM7, NCF2, P4HA1,
B4GALT3, CERK, DIXDC1, IGFBP3, PRRC1, PAMR1, DYNC2H1, EMILIN2, ALOXE3, COL9A2, LTBR, GOLT1B, PHTF1, PHLDA3, KCTD17, PLEK, DKKL1, SLC67A1, NAMPT, PRND, ZNF446, CUL7, SLC39A14, SOCS2, CATSPERB,
EDNRA, SDC2, TPP2, SHARPIN, CHMP4B, DDR2, SLC7A10, PLXDC2, TGIF1, SNPH, MAFG, TM4SF20, CTF1, TMSB4Y, MAGEL2, MORN1, CITED1, ABCA1, BAMBI, PTS, FZD10, KCTD14, GBA1, TMUB2, PLPP3,
TMEM127, CD55, UBE4A, IRF9, CEP164, MYO9A, MOSPD1, DPF2, CEP112, TUFT1, RMC1, UNC50, NXF3, CNMD, PGPEP1, TRIM13, WDR13, ZPR1, DLX5, STAB1, RUSC2, EIF1, RORC, AKAP4, NGFR,
TNFRSF10D, FBN2, SLC31A1, LOC102724560, STXBP1, CRISP2, SCG5, HSP90B1, MMP24-AS1-EDEM2, PCYT1B, NGLY1, ADAM2, ADAP2, DFFA, CD163, YIPF6, CA6, TVP23B, CELF3, PLCB1, VPS13B, REXO2, REG1A, GDF5, RAB11FIP2,
MYLK, BPNT1, HSF4, RABEP2, SYNE3, ATG12, GAREM1, SOX9, SERINC3, CYSLTR2, ACTL7B, OFD1, CD248, KLHL2, RAP1GAP2, INTS6, ATP6V0A1, CCL3L3, BSDC1, PHYH, ERO1B, TCF15, SLC35G2, PPM1E, SLC38A2,
PDE1C, KCNJ2, KIAA0232, MKRN1, SARAF, DNAI1, NRDC, ADGRG1, MID1IP1, NHLH1, FOS, KCNK1, BICDL1, TG, UBXN4, RBP3, ZMYM2, TMEM214, RB1CC1, TNFRSF11B, CCDC87, IL36RN, TM9SF3, LAMP2, EMC3,
TMEM41B, LMO4, LOC128966586, SPTBN4, NRP1, PAPPA, TTC21B, SMCO4, KIAA0319, PTPRD, IFT27, RNF187, SCGB1D2, ZRSR2, NIBAN1, NRBF2, ABI2, MARCHF3, SEZ6L2, TSHZ2, SNAPC2, TTC3, AMZ2, UBE2Q1, SEC22B,
TNFAIP8L2-SCNM1, MAP3K8, FNDC3B, DCUN1D2, HSPB6, TMEM94, ZNF419, FUT8, ARG2, P2RX3, SLC38A1, PLPPR2, FRY, AMN, SERPINE1, MEOX1, DMXL2, VPS9D1, MYOD1, HSD17B3, TGFBI, CACFD1, MRC2, MAN2C1, TOX3,
KCMF1, DNASE2, TALDO1, LIN37, SIX2, DERL2, HSPA9, APOL1, HGSNAT, USO1, ARID3B, PSG5, RRAGC, RAD50, GALK2, PTPRM, NXPH4, FKBP9, GRK3, DNAJC4, MED8, KRTAP1-1, ADH7, CDH12, NADSYN1,
TRPV6, ITGAV, MYF5, DDA1, PTN, NPFFR1, SPCS2, EPB42, VPS35L, SPOCK1, RPN2, SPSB1, RAD17, RASAL1, ECM1, SPANXA1, JTB, CDC16, MYL10, IL17RA, ITPR2, GALNS, GSDMB, WNT5A, ZNF768,
DAZ2, MILR1, APOL2, WBP1L, GORASP2, ZNF14, TSPOAP1, ZCCHC8, HS1BP3, NGF, MFGE8, VAMP4, GSG1, PLEKHO2, LOC124906748, KDM7A, INHBB, SERPINB8, LRRC2, FKBP6, TNFAIP6, SLC9A1, TM9SF4, TP53TG5, CCNJL,
PHF7, ULBP2, ETV7, ATP7A, TRIOBP, STAG3, DGKD, PCSK1, MCFD2, MANBA, ARVCF, KYNU, ACBD3, ORAI3, TOM1, ZC2HC1C, MYO5A, MEF2D, LRP12, PDE1A, ST6GALNAC4, CYP2A13, CDKL3, USP8, FOLH1,
FGF13, UBQLN2, CATSPERZ, TESK1, MAFF, ALDH2, STC1, CFB, CFAP44, IL23A, WHRN, ZIM3, NTRK2, EFL1, ZNF280D, ARFGAP3, HEXB, JAG1, SIAH1, TNFRSF1A, BPTF, BCL2L2, CELA2B, RTN2, CHI3L1,
ULK1, ACSS3, ZC2HC1A, NR4A2, BCAS4, ZNF688, CST4, MSTO1, POMT2, ACAP2, ZMAT4, CST2, GPRC5C, SRP19, SHC3, P4HTM, GOLT1A, ATP4A, PRX, DAB2, ZNF154, CPLX3, PLD2, SLC7A7, FAM8A1,
KIR2DS4, FHIT, TSGA10, PGK2, PBXIP1, MMP7, PTP4A3, ZNF646, ELMO2, FBXO42, CACNA1C, ZFP69B, GNG11, TPM2, H2AC6, GLB1L, SEMA3E, RNF39, SIN3B, KCTD15, BCOR, RNF41, CYP27B1, POPDC3, GREM1,
SCPEP1, ROGDI, TENT4A, TACR2, GOLGA1, SSTR3, AKR1C4, ZNF423, TEX14, NBPF3, TSPYL2, CXCL8, GK, FGF4, KDM5A, ATOSB, PENK, PAOX, NNMT, SOD2, ACSBG2, ELL2, TSG101, CES1, UBXN1,
ECE1, CXCL6, LPXN, CDC34, OGT, GNLY, OLAH, ZNF711, IST1, CIRSR, CRELD2, LOXL2, DEDD, CASP9, ATMIN, TUG1, ADAM12, KCNE2, CALML3, FOXK2, TRPV5, BTG1, CAMSAP2, NR0B1, LOC124900388,
MOCOS, VPS54, MINDY3, FUCA1, MAN1A2, TCP11, VPS8, FBXO7, FURIN, GNB5, MED17, DNAJC1, MED13, COLGALT2, TBL2, RAB3GAP1, EDIL3, ICAM5, GAA, LAP3, PCGF3, IQCC, UFL1, NOMO3, ACTC1,
AP1G1, DNAJB5, COL5A2, TNF, NDST2, CBLIF, PDIA3, PLXNB2, SLC12A8, SLC17A5, KDM4A, TBPL1, TAS2R10, PLEKHB1, UBQLN3, GDAP1L1, PCBP3, GLG1, TMEM53, DNAH3, CLCN4, C2CD3, DHX32, SRPK3, WIPF1,
GOLGA4, COQ10B, B3GNT3, ZNRF4, CETN1, GULP1, TNPO1, YTHDF1, THBS3, NPTXR, TMPRSS3, PCDH1, ZNF638, CCL2, PLPPR4, ZPBP, ARAP1, PNPLA2, OPTN, KIZ, RAPGEF2, ENTPD1, CYP2C8, FGF20, EP300,
MAPK8IP1, PTPRG, KANSL1L, NPDC1, COL7A1, GAB2, CAMLG, MPPED1, KIF1A, PI4KB, ST8SIA5, ZFYVE26, NAIP, PTPN4, MYDGF, OSBPL2, HLA-G, SUPV3L1, TENM3, ZNF224, USP47, LY6G6C, SCN4A, PIBF1, EML1,
S100A12, TULP3, TRPA1, TMEM87A, PKNOX2, SEL1L3, SEC61A1, AGPAT4, MYBPH, VIPAS39, KLF10, HADHB, CEP104, TMED7, VRTN, PLCH2, SPAG7, DNAAF11, B3GALT4, EGR1, FGA, ENPP1, ADAM29, PICK1, CIRBP,
CRELD1, DNAL4, STIP1, TRIM62, FAF2, ADRA2B, ZNG1A, GYG2, NALF1, GALE, NEBL, TTC13, MKNK2, KPTN, GPR137, ATP4B, LPGAT1, ITFG1, FXR2, STAM, HAO2, SAMD14, TRIM2, SEMA6C, ALX3

Decreased expression (978):
UBE2C, STMN1, CDC20, DCK, CCNB2, CDC45, KIF14, MELK, KIF11, CDK1, CCNA2, POLE2, TRIP13, MAD2L1, TOP2A, BZW2, PCNA, PLK1, BIRC5, NUP85, C1QBP, SUV39H1, GINS2, ASF1B, ASPM,
KIF20A, DLGAP5, MSMO1, FOXM1, AURKA, RFC3, KIF4A, MCM6, KIF15, ADRB2, ERCC6L, HSPB1, CDCA3, RGS2, TEX10, CD320, NUSAP1, DTL, HMGB2, CENPA, FEN1, CDCA8, TMEM109, TTK, PARP1,
GINS1, PRC1, PAFAH1B3, CCNF, MIS18A, CEP55, KIF18B, NCAPH, HMMR, MCM3, S100A4, TPX2, PUF60, TUBB6, NEK2, NEIL3, CENPM, MCM5, MCM7, RACGAP1, MCM4, PBK, UQCR10, SNRPE, FANCI,
MCM10, CYCS, UNG, MRPL12, VRK1, HMGCS1, NUP93, NAT10, BRCA1, SNRNP25, ZWINT, NCAPG2, FXN, HJURP, CCNB1, ELOVL6, SPC25, CENPU, HDAC2, CDK4, AXIN1, DHFR, BID, SHCBP1, POLE3,
RAD51AP1, FABP5, OAT, POLA2, ZNF274, MKI67, ANXA2, EBNA1BP2, POLK, CDCA4, OIP5, UCHL5, COQ3, KIF18A, DSN1, YKT6, TSPAN4, TROAP, CDC7, PUS1, CDKN3, CKS2, PRPF4, DEPDC1, KIF23,
TK1, SPDL1, CDK7, MRPL16, SRSF2, RRM2, POLR3K, TMPO, TACC3, SLC35F2, MCMBP, NOLC1, MYBL2, MSH2, LSM3, SDHB, SNRPF, CENPE, PMPCA, DTYMK, POLR1A, MYCBP, PA2G4, GEMIN2, CKAP2,
CDC6, EXO1, ARHGAP11A, RFC2, DDX39A, DNAJC9, EXOSC9, PYDC1, SMARCD2, ORC6, FKBP5, PSRC1, ADH5, FIRRM, PIMREG, LBR, CHAF1B, WDHD1, RPIA, POLR2H, SMAGP, RPA3, LMNB1, PLK4, SH3D19,
CENPN, MTHFD1, FBXO5, DBF4, CHEK2, TDP1, NPM3, SPAG5, ANP32E, PGAM4, ZDHHC6, BAG3, PARPBP, NDC1, RBM14-RBM4, TSEN2, RFC4, NOP16, SMC4, NSMCE4A, AMDHD2, CSE1L, POP5, TUBA1B, SNRPA,
LRIG1, UBR7, VDAC3, PARP2, IGFBP7, RALGDS, KNTC1, GINS3, RRM1, TSPAN6, PDSS1, CDT1, CPNE3, SNRPD2, XPO1, CENPI, CHAF1A, ATAD2, MRPL39, CUTC, FN3KRP, HNRNPF, GMNN, TIMM9, LSM6,
NCAPG, OXCT1, GLO1, ADISSP, HPRT1, NUP37, GTSE1, BACE2, HOXA5, SS18L2, TOMM6, PCLAF, NME1, TUBA4A, CHEK1, GPD1L, STIL, RMI1, ARHGDIB, GTF3C4, NCAPD2, NDC80, SRSF3, ABCE1, CRYZ,
PTTG1, EIF4E, RTL10, RUVBL2, EPB41L2, BORA, MRPS2, HADH, GAR1, SRSF7, NUP62, PPIH, PSMG1, CBX3, ITGAE, CENPF, POLD1, CTNNAL1, INPP4B, DSCC1, RFC5, YEATS4, POLR1G, TIMM8A, MTA2,
MYC, LSM2, PPRC1, RAB33B, SOAT2, NASP, SESN1, BUB3, PAICS, FUS, TRAP1, GTF2A2, UXT, LARS2, RUVBL1, SELENOW, ECT2, HAT1, NHP2, CDC25C, NOL8, TFCP2L1, DNMT1, OSGEPL1, MRPS7,
BUB1, HMGN1, DNTTIP2, PRKDC, PLP1, POLA1, GEMIN4, DCTPP1, NUP160, TUBA1C, FAM216A, NELFB, ZMYM1, CSK, TUBB4B, RFWD3, F2R, USP39, HOXA7, ADAMTS3, HSPE1, RAN, AUNIP, MRPL17, CCT8,
NUP205, CS, TATDN2, SPPL2A, SDHAF3, SNRPG, CAPN15, PCBD1, ZBTB24, STOML2, HELLS, MRPL3, BICD2, RLIG1, PRPF31, DUT, SNRPA1, CSTF2, NUP107, TMSB10, SKA1, BARD1, LAPTM4B, RBL1, SKIC8,
DEK, IFRD2, ATP5MC3, MGP, RRS1, SLC25A10, CDK6, RPP30, HSPA8, GPSM2, IL18, LSM4, TRAIP, FASTKD3, ANAPC15, NDUFB6, XRCC6, TM7SF3, TIPIN, PSME3, CENPX, HNRNPA2B1, DNAJC15, HNRNPR, CA9,
ESRP2, BLM, ANP32B, FJX1, GYS1, NETO2, PWP2, PEX3, TCF21, GTPBP8, TWNK, KIF20B, UTP20, EMC8, SLC1A3, ACOD1, FRAT2, IMPDH2, MDH1, EFEMP1, HNRNPM, PDCD2, NUDT1, ACYP1, SEPTIN7,
FBL, CLN6, HMGB1, GRWD1, CALM2, ARL6IP1, MPHOSPH9, CINP, FRG1, HMOX2, DDX54, FBXW2, SF3B3, DARS2, PAQR4, GPHN, TCOF1, MTERF3, ATP5MC1, ITGB3BP, RBMX, ITGB1BP1, CDK2, PALB2, DHRS11,
SNU13, SNRPD3, FGFR3, PLEKHJ1, GPN3, PSMA2, UBAC1, PPP1R8, ALDOC, TMEM51, TUBA1A, IDI1, LSM5, EIF2B1, PAXIP1, TSC22D3, SLIRP, YWHAH, MRPL15, SIGMAR1, JPT2, ZWILCH, TIMM23, NDUFS3, POLR2L,
TARBP1, MSH6, BOP1, POLR2K, PTCD3, PRMT1, SEMA4D, NME4, RPP25, PCMT1, DEXI, TRIP10, CMC2, TCP1, DAZAP1, COQ2, ABT1, WWTR1, DBR1, ANAPC1, ACSF2, COX15, BCS1L, RAD51, CLTB,
TP53, HEATR3, MDC1, DONSON, FKTN, POLR2F, ZFYVE21, HAUS7, VBP1, CCT4, UMPS, MRPL42, CACYBP, TFB2M, SF3A1, HNRNPA3, WDR77, U2SURP, XRCC5, PFAS, NDUFA7, NLE1, SLC25A5, BPHL, NSDHL,
GLOD4, IARS2, ANP32A, NPM1, HACD2, VANGL1, NAE1, ATAD5, FASTKD4, DENND1C, TMEM14A, NAP1L4, USP1, BTBD1, WDR43, RAPGEFL1, H2AZ1, SERBP1, LSM7, PPP2R5D, COASY, DAG1, CROT, NUP155, CKS1B,
DNM1, TUBB, ZNF185, HOPX, ECD, KIF2C, ELAVL1, NLRP2B, NOP56, PSMC3IP, NUP43, MRPL23, THOC7, CWF19L1, NFYB, SUPT16H, RPP40, PRPF19, PRR15L, TRMT5, HNRNPD, SLC37A4, SIVA1, RAD54L, TYRP1,
EIF3E, PTGES3, SNX10, ECHS1, SRI, FERMT1, FCER1A, KIFC1, HSP90AA1, NUDT21, ATP5PO, FANCG, GADD45B, WEE1, NUP133, SHROOM2, URM1, TRIM32, MAP3K14, EZR, CSTF1, VDAC1, GATA4, ZNF207, TRIP6,
SMYD5, HACD3, COA1, SINHCAF, NCAPD3, AKT1, MRPL19, GART, SNRNP40, PDLIM2, UBP1, RNPS1, APPL1, PUS7, TIRAP, LRRC40, PPA1, GALNT11, NEMP1, COG7, SMIM8, WDR3, COMMD9, CDC23, ANAPC5,
JPT1, SPTLC1, DNM1L, GRSF1, UBE2G2, FANCC, UCKL1, NOC3L, SNRPB, HSP90AB1, PRKAG2, UBAP2L, MTCH2, UBE2N, CCT6A, BRIX1, MTPAP, TTF1, CCT7, AHSA1, PYGL, CLUH, CENPS-CORT, APEX1, TOMM20,
BLMH, TIMELESS, ARHGAP15, TFDP1, RABL6, PRRG4, C2CD5, MTAP, ATG3, MRS2, IFITM3, LAS1L, MRTO4, MYBL1, SCRIB, RASSF7, TJP2, THEM6, DCAF17, KIF22, ZBTB25, TRIM28, TBP, MRPS27, RAB5C,
GPD2, GUF1, TYMS, SRMS, FANCA, PLEKHF2, HAUS4, NUTF2, RAD54B, RPL26L1, ATP5F1D, NUP210, ARHGAP19, ABHD10, ECHDC1, SLC25A40, CCND3, NIP7, ALG6, TRA2B, TMEM9B, GTF2H4, NDUFA8, TTI2, PRKCD,
HYAL2, GLRX5, IVL, TP53RK, MRPS17, CAMK2G, MRPS34, UGCG, GCFC2, EED, MCM9, MAP3K6, S100B, SMARCC1, NAA15, TRIM14, PLSCR1, PXMP4, IPO7, TOMM22, UBXN8, LOC128966597, TMEM38B, TMEM14B, ICAM3,
COX16, URB2, API5, ZNF813, CRLF3, CNBP, TUBGCP4, CASP8AP2, KIAA0586, TDRD7, LAMTOR3, S100A10, ELP4, FGFBP1, TMEM106C, KLHDC8A, ARPC1A, SLC27A5, ZNF83, B4GAT1, DNA2, DCTD, NDUFC1, PRMT5, SUMO2,
SLC5A6, THAP11, LRRC20, ADI1, GCSH, HNRNPAB, LETM1, EAPP, GEMIN6, NPR2, STARD7, CCT5, PAGR1, XPO6, ENTR1, LAMP5, PDCD11, CENPQ, APEH, CAND1, ERAP2, TIMM13, SF3A3, TMEM160, FCF1,
POLR2D, RANGAP1, FBXO17, EIF2S1, CCT3, NOL11, STOM, STOML1, TMX1, NOAZFP, SSBP1, KPNA2, HOXA4, UBA2, FABP1, RAD23B, BAZ1A, IGF2BP2, EZH2, TPGS1, CHRNA5, DENR, HSPD1, TXNDC9, CRYBG1,
OSBPL3, POLR1F, MBNL1, EXOSC2, PAK1IP1, GGA3, TMLHE, AK8, POLE, TTI1, ATP5PF, NCS1, DNAJB1, TEDC2, HERC6, PRPF38B, AK4, PTGDS, GRPEL1, NUP54, KCNA3, ICMT, TSPYL1, APOBEC3A_B, CCNC,
CCL19, EPCAM, KRT13, MRPS35, SUMF2, MRPL35, LHX1, NR2F2, OXA1L, HMGCR, QPRT, RPL39L, KDM1A, RPL35, LARP7, TEFM, TMEM183A, SLC7A6, EMP2, PPP2R3C, SYNCRIP, PUS7L, HNRNPK, PRR5L, CAPRIN1,
SSRP1, RPL23, S100A2, QRSL1, EIF3B, STAT5B, HOXC6, CRIPT, ADGRE5, SYNE2, PHF2, MAT2B, PTMA, PSMD6, AP2M1, NCBP1, PNPO, DKC1, ALAD, CAV1, ATP5MF, P2RX5, UBL5, RASSF1, RMND1,
SRRM1, NOC2L, KLK8, WDR18, GGCT, UBE2L3, MPHOSPH10, BATF3, DUS1L, PSME2, FBXL4, RPL14, ESPL1, REEP4, ATG5, ERLIN1, ITGB8, LOC102724594, PRKD3, H2AX, NELFCD, PNN, TFAM, HEATR1, TTC27,
CCNE2, OGFRL1, CCT2, NF2, RFX7, ATP5F1B, HSD17B10, SET, YTHDF2, NXT1, PLAC8, NUDT6, DHCR24, SMNDC1, HNRNPUL1, SLBP, CDC123, ANKRD17, NIT2, PIK3R4, CBFB, PCNT, CEP76, EMP1, DFFB,
PPP2R2A, ICOS, POLG2, IPO4, TMT1A, HS3ST1, ENOPH1, MED24, ABCA3, PEBP1, TKT, TMEM50A, BCCIP, TMEM33, NUCKS1, LHX6, PTDSS1, NFE2L3, TRH, ILF2, MOCS2, SELL, AFG3L2, ENY2, STARD13,
PSMD13, CHPT1, BCR, SULT1E1, B4GALT6, PRP4K, SOD1, ELOVL2, TAF15, AIMP1, WDR4, SNX5, SCARB1, G3BP1, SPARC, MAPK1, ESRP1, LOC112694756, GATB, NPIPB6, PALS1, GRHL2, HMGN4, THUMPD2, PITPNB,
SLC43A3, PSIP1, CDKN2AIP, KANSL2, UBA3, ACTR3B, SAP30, MDN1, UBE2S, MAK16, GNB1L, E2F8, TCTN3, IL27RA, NYNRIN, TMEM255A, NKRF, PAQR6, FHL5, EIF5B, MAB21L2, SMYD2, MREG, TOMM70, NHERF1,
DHX9, NME2, SORD
